Genes Changed In Cerebellum Of 18 Week Old WT Mice Vs Atxn 1 154Q/2Q Mice Both Treated With Vehicle GSE114674
Mus musculus, Enrichr library HDSigDB Mouse 2021

Study: GSE114674
Set type: gene signatures collected for Huntington's disease research
Resource: https://www.hdinhd.org/

Genes (122):
Afap1l2 Akap7 Ap1s1 App Asrgl1 Asxl2 Atcay B3gat1 Cblb Cd46 Cdc14b Cdc42ep1 Cdk5r2 Chd1 Chst2 Cldn5 Cnot6l Cntln Cpsf6 Creld1 Ctps2 Cyld Daam2 Dnajc16 Dpf3
Dusp15 Dym Ednrb Elmo1 Emp2 Epc2 Fam117a Fbxl15 Fbxo10 Fgd4 Firre Foxn3 Frmd6 Fus Gas1 Gmpr Gpcpd1 Gpr137c Gpx1 Gys1 Hdac4 Hmg20a Hnrnpd Hsd17b12 Htra1
Ino80 Insr Kcnab2 Kcnj10 Ldlrap1 Lifr Lman2 Lpp Luc7l2 Lysmd3 Mapk12 Mccc1 Mef2a Mrps24 Mxi1 Nae1 Nat8l Nefl Nefm Nemf Nfia Nos1 Npat Nphp3 Ocel1
Parp2 Pdss1 Pfkfb3 Pi4k2a Pkia Pnpo Prmt2 Prrt3 Ptpn5 Rab30 Ralgps1 Rbm3 Rbm43 Rbm4b Rcc2 Resp18 Rims3 Ripor2 Sac3d1 Scn4b Sdf2l1 Serpinh1 Shc3 Slc25a25 Slc6a17
Slc6a6 Snx30 Stard3 Stk3 Sv2c Tmeff2 Tmem161b Tob1 Traf4 Tshz2 Tubb2a Tubb4b Tulp4 Ubxn7 Upf3b Usp48 Vamp1 Wdr3 Zcchc7 Zfhx2 Zkscan2 Zranb1
